Set: Llerian grn participate duct amh, PMC6760261 (Table1)
Species: Homo sapiens
Database: Enrichr library Table Mining of CRISPR Studies
Study: PMC6760261
Set type: hits from tables of published CRISPR screens

Genes (9):
- WNT7A (Wnt family member 7A)
- AMHR2 (anti-Mullerian hormone receptor type 2)
- WIF1 (Wnt inhibitory factor 1)
- AMH (anti-Mullerian hormone)
- BMPR1A (bone morphogenetic protein receptor type 1A)
- GATA4 (GATA binding protein 4)
- MMP2 (matrix metallopeptidase 2)
- SP7 (Sp7 transcription factor)
- ACVR1 (activin A receptor type 1)
